Gene list: Clobetasol propionate_NCI-H1792
Species: Homo sapiens
Database: Harmonizome dataset Tahoe Therapeutics Tahoe 100M Perturbation Atlas
Description: Clobetasol propionate perturbation in NCI-H1792 cell line (Tahoe Therapeutics)
Set type: drug perturbation
Association: gene-drug perturbation associations by differential expression of gene following drug perturbation
Measurement: gene expression by RNA-seq

Increased expression (100):
- AKAP12 (A-kinase anchoring protein 12)
- FKBP5 (FKBP prolyl isomerase 5)
- TANC2 (tetratricopeptide repeat, ankyrin repeat and coiled-coil containing 2)
- ANKRD28 (ankyrin repeat domain 28)
- STXBP5 (syntaxin binding protein 5)
- RBM39 (RNA binding motif protein 39)
- HIPK2 (homeodomain interacting protein kinase 2)
- EPS8 (EGFR pathway substrate 8, signaling adaptor)
- IRAK3 (interleukin 1 receptor associated kinase 3)
- TOP1 (DNA topoisomerase I)
- TRIO (trio Rho guanine nucleotide exchange factor)
- NAMPT (nicotinamide phosphoribosyltransferase)
- TBC1D8 (TBC1 domain family member 8)
- CD109 (CD109 molecule)
- RERE (arginine-glutamic acid dipeptide repeats)
- HIF1A (hypoxia inducible factor 1 subunit alpha)
- SOD2 (superoxide dismutase 2)
- PCNX1 (pecanex 1)
- TGM2 (transglutaminase 2)
- ZBTB16 (zinc finger and BTB domain containing 16)
- AHNAK (AHNAK nucleoprotein)
- PRELID2 (PRELI domain containing 2)
- ELL2 (elongation factor for RNA polymerase II 2)
- FAM13A (family with sequence similarity 13 member A)
- ABCA1 (ATP binding cassette subfamily A member 1)
- MYOF (myoferlin)
- MBNL1 (muscleblind like splicing regulator 1)
- DOCK4 (dedicator of cytokinesis 4)
- NRCAM (neuronal cell adhesion molecule)
- OGA (O-GlcNAcase)
- GOLGA4 (golgin A4)
- PID1 (phosphotyrosine interaction domain containing 1)
- ESYT2 (extended synaptotagmin 2)
- SLC44A1 (solute carrier family 44 member 1)
- MAP4K4 (mitogen-activated protein kinase kinase kinase kinase 4)
- ABLIM3 (actin binding LIM protein family member 3)
- SORBS2 (sorbin and SH3 domain containing 2)
- USP34 (ubiquitin specific peptidase 34)
- UGP2 (UDP-glucose pyrophosphorylase 2)
- ACSL1 (acyl-CoA synthetase long chain family member 1)
- PCBP2 (poly(rC) binding protein 2)
- SETD5 (SET domain containing 5)
- RAD51B (RAD51 paralog B)
- IL18R1 (interleukin 18 receptor 1)
- PELI1 (pellino E3 ubiquitin protein ligase 1)
- TMTC1 (transmembrane O-mannosyltransferase targeting cadherins 1)
- MYO1E (myosin IE)
- ZHX3 (zinc fingers and homeoboxes 3)
- MMAB (metabolism of cobalamin associated B)
- TTLL10 (tubulin tyrosine ligase like 10)
- IL1R1 (interleukin 1 receptor type 1)
- TBC1D5 (TBC1 domain family member 5)
- SH3RF3 (SH3 domain containing ring finger 3)
- GPC6 (glypican 6)
- JAK1 (Janus kinase 1)
- COG5 (component of oligomeric golgi complex 5)
- LDLRAD3 (low density lipoprotein receptor class A domain containing 3)
- HSP90AB1 (heat shock protein 90 alpha family class B member 1)
- FBXL13 (F-box and leucine rich repeat protein 13)
- KDM3A (lysine demethylase 3A)
- TSC22D3 (TSC22 domain family member 3)
- HOMER2 (homer scaffold protein 2)
- SAMD4A (sterile alpha motif domain containing 4A)
- ZC3H12C (zinc finger CCCH-type containing 12C)
- NEBL (nebulette)
- WAC (WW domain containing adaptor with coiled-coil)
- RPGR (retinitis pigmentosa GTPase regulator)
- SECISBP2L (SECIS binding protein 2 like)
- FBXW7 (F-box and WD repeat domain containing 7)
- KMT2C (lysine methyltransferase 2C)
- GIGYF2 (GRB10 interacting GYF protein 2)
- NBAS (NBAS subunit of NRZ tethering complex)
- TFPI (tissue factor pathway inhibitor)
- PTBP2 (polypyrimidine tract binding protein 2)
- EIF3B (eukaryotic translation initiation factor 3 subunit B)
- SSBP2 (single stranded DNA binding protein 2)
- P4HA1 (prolyl 4-hydroxylase subunit alpha 1)
- YBX3 (Y-box binding protein 3)
- MYC (MYC proto-oncogene, bHLH transcription factor)
- MYO1B (myosin IB)
- WDPCP (WD repeat containing planar cell polarity effector)
- SPRED1 (sprouty related EVH1 domain containing 1)
- SNX13 (sorting nexin 13)
- NEDD4 (NEDD4 E3 ubiquitin protein ligase)
- DIP2C (DIP2 acetate--CoA ligase C (putative))
- TOX2 (TOX high mobility group box family member 2)
- UBR5 (ubiquitin protein ligase E3 component n-recognin 5)
- RPRD1B (regulation of nuclear pre-mRNA domain containing 1B)
- CHD1 (chromodomain helicase DNA binding protein 1)
- BIRC3 (baculoviral IAP repeat containing 3)
- RTN4 (reticulon 4)
- HELZ (helicase with zinc finger)
- IL6ST (interleukin 6 cytokine family signal transducer)
- GPHN (gephyrin)
- FTH1 (ferritin heavy chain 1)
- SLC7A2 (solute carrier family 7 member 2)
- HECTD1 (HECT domain E3 ubiquitin protein ligase 1)
- PIK3C2A (phosphatidylinositol-4-phosphate 3-kinase catalytic subunit type 2 alpha)
- COBLL1 (cordon-bleu WH2 repeat protein like 1)
- TNKS (tankyrase)

Decreased expression (100):
- PDE4D (phosphodiesterase 4D)
- CXCL8 (C-X-C motif chemokine ligand 8)
- CAMK1D (calcium/calmodulin dependent protein kinase ID)
- ITPR1 (inositol 1,4,5-trisphosphate receptor type 1)
- GRB10 (growth factor receptor bound protein 10)
- IGFBP3 (insulin like growth factor binding protein 3)
- STC1 (stanniocalcin 1)
- CDH13 (cadherin 13)
- SDK1 (sidekick cell adhesion molecule 1)
- VIM (vimentin)
- GAPDH (glyceraldehyde-3-phosphate dehydrogenase)
- FAM20C (FAM20C golgi associated secretory pathway kinase)
- TFPI2 (tissue factor pathway inhibitor 2)
- APBB2 (amyloid beta precursor protein binding family B member 2)
- ITGA2 (integrin subunit alpha 2)
- GLCCI1 (glucocorticoid induced 1)
- PSD3 (pleckstrin and Sec7 domain containing 3)
- NHS (NHS actin remodeling regulator)
- FN1 (fibronectin 1)
- PTGS2 (prostaglandin-endoperoxide synthase 2)
- MTSS1 (MTSS I-BAR domain containing 1)
- AGAP1 (ArfGAP with GTPase domain, ankyrin repeat and PH domain 1)
- EXT1 (exostosin glycosyltransferase 1)
- ANTXR2 (ANTXR cell adhesion molecule 2)
- MAML3 (mastermind like transcriptional coactivator 3)
- MEF2A (myocyte enhancer factor 2A)
- SERPINE2 (serpin family E member 2)
- RABGEF1 (RAB guanine nucleotide exchange factor 1)
- SLC5A3 (solute carrier family 5 member 3)
- CD55 (CD55 molecule (Cromer blood group))
- GPRC5A (G protein-coupled receptor class C group 5 member A)
- CD44 (CD44 molecule (IN blood group))
- RAI14 (retinoic acid induced 14)
- ETV6 (ETS variant transcription factor 6)
- NDRG1 (N-myc downstream regulated 1)
- SEMA3A (semaphorin 3A)
- TMSB10 (thymosin beta 10)
- PITPNC1 (phosphatidylinositol transfer protein cytoplasmic 1)
- CYP1B1 (cytochrome P450 family 1 subfamily B member 1)
- FTL (ferritin light chain)
- TIMP1 (TIMP metallopeptidase inhibitor 1)
- PARP14 (poly(ADP-ribose) polymerase family member 14)
- SAMD9 (sterile alpha motif domain containing 9)
- FBN1 (fibrillin 1)
- PAPPA (pappalysin 1)
- B2M (beta-2-microglobulin)
- CDCP1 (CUB domain containing protein 1)
- PHLDA1 (pleckstrin homology like domain family A member 1)
- IER3 (immediate early response 3)
- CDK14 (cyclin dependent kinase 14)
- PTMA (prothymosin alpha)
- LOXL2 (lysyl oxidase like 2)
- IL1B (interleukin 1 beta)
- CSGALNACT1 (chondroitin sulfate N-acetylgalactosaminyltransferase 1)
- LRRFIP1 (LRR binding FLII interacting protein 1)
- EGFR (epidermal growth factor receptor)
- STAT1 (signal transducer and activator of transcription 1)
- MECOM (MDS1 and EVI1 complex locus)
- ATXN1 (ataxin 1)
- TPT1 (tumor protein, translationally-controlled 1)
- BTG1 (BTG anti-proliferation factor 1)
- NRG1 (neuregulin 1)
- ANXA10 (annexin A10)
- IFI44L (interferon induced protein 44 like)
- TM4SF1 (transmembrane 4 L six family member 1)
- PRG2 (proteoglycan 2, pro eosinophil major basic protein)
- FRMD4A (FERM domain containing 4A)
- NAV1 (neuron navigator 1)
- GLIS3 (GLIS family zinc finger 3)
- ADAMTS6 (ADAM metallopeptidase with thrombospondin type 1 motif 6)
- DLG1 (discs large MAGUK scaffold protein 1)
- IFI6 (interferon alpha inducible protein 6)
- MARCKS (myristoylated alanine rich protein kinase C substrate)
- LHFPL2 (LHFPL tetraspan subfamily member 2)
- NR3C1 (nuclear receptor subfamily 3 group C member 1)
- AADAC (arylacetamide deacetylase)
- CA12 (carbonic anhydrase 12)
- PLOD2 (procollagen-lysine,2-oxoglutarate 5-dioxygenase 2)
- HLA-B (major histocompatibility complex, class I, B)
- EGR1 (early growth response 1)
- SEPTIN9 (septin 9)
- CACNA2D3 (calcium voltage-gated channel auxiliary subunit alpha2delta 3)
- EDIL3 (EGF like and discoidin domains 3)
- MRPS6 (mitochondrial ribosomal protein S6)
- RND3 (Rho family GTPase 3)
- VEGFA (vascular endothelial growth factor A)
- SYNJ2 (synaptojanin 2)
- DDX60L (DExD/H-box 60 like)
- MYO10 (myosin X)
- EREG (epiregulin)
- COL7A1 (collagen type VII alpha 1 chain)
- PRRX1 (paired related homeobox 1)
- PYGL (glycogen phosphorylase L)
- LIMCH1 (LIM and calponin homology domains 1)
- ZNF804A (zinc finger protein 804A)
- S100A6 (S100 calcium binding protein A6)
- LOX (lysyl oxidase)
- ITGB3 (integrin subunit beta 3)
- MSRB3 (methionine sulfoxide reductase B3)
- SGIP1 (SH3GL interacting endocytic adaptor 1)
